# Triclabendazole

Organism: Homo sapiens
Source: Enrichr library Proteomics Drug Atlas 2023
Set type: proteins whose abundance changes after treatment with a compound
Resource: https://www.nature.com/articles/s41587-022-01539-0

Up-regulated or higher (147):
- ACTN2 (actinin alpha 2)
- ACTN3 (actinin alpha 3)
- ADIPOR1 (adiponectin receptor 1)
- AKNA (AT-hook transcription factor)
- ALCAM (activated leukocyte cell adhesion molecule)
- ALPK3 (alpha kinase 3)
- AMOT (angiomotin)
- ANKLE1 (ankyrin repeat and LEM domain containing 1)
- ANKRD36 (ankyrin repeat domain 36)
- APLP1 (amyloid beta precursor like protein 1)
- ARHGEF35 (Rho guanine nucleotide exchange factor 35)
- ARHGEF39 (Rho guanine nucleotide exchange factor 39)
- ATP2A1 (ATPase sarcoplasmic/endoplasmic reticulum Ca2+ transporting 1)
- ATP8B1 (ATPase phospholipid transporting 8B1)
- B2M (beta-2-microglobulin)
- B3GALNT2 (beta-1,3-N-acetylgalactosaminyltransferase 2)
- BBS1 (Bardet-Biedl syndrome 1)
- BCL2L12 (BCL2 like 12)
- BCL3 (BCL3 transcription coactivator)
- BCOR (BCL6 corepressor)
- BRF2 (BRF2 general transcription factor IIIB subunit)
- BRSK2 (BR serine/threonine kinase 2)
- CA3 (carbonic anhydrase 3)
- CCDC138 (coiled-coil domain containing 138)
- CCDC150 (coiled-coil domain containing 150)
- CCDC9 (coiled-coil domain containing 9)
- CCNF (cyclin F)
- CCPG1 (cell cycle progression 1)
- CECR2 (CECR2 histone acetyl-lysine reader)
- CEP76 (centrosomal protein 76)
- CHPF (chondroitin polymerizing factor)
- CKM (creatine kinase, M-type)
- CKMT2 (creatine kinase, mitochondrial 2)
- CLN3 (CLN3 lysosomal/endosomal transmembrane protein, battenin)
- COA6 (cytochrome c oxidase assembly factor 6)
- COL1A2 (collagen type I alpha 2 chain)
- CTSH (cathepsin H)
- CXXC5 (CXXC finger protein 5)
- CYP24A1 (cytochrome P450 family 24 subfamily A member 1)
- DHRS3 (dehydrogenase/reductase 3)
- DNAJB9 (DnaJ heat shock protein family (Hsp40) member B9)
- EFCAB7 (EF-hand calcium binding domain 7)
- ELL3 (elongation factor for RNA polymerase II 3)
- EPHA4 (EPH receptor A4)
- EPHA5 (EPH receptor A5)
- ETV6 (ETS variant transcription factor 6)
- FBXO46 (F-box protein 46)
- FEM1A (fem-1 homolog A)
- FGFR1 (fibroblast growth factor receptor 1)
- FKBP1A (FKBP prolyl isomerase 1A)
- GATD1 (glutamine amidotransferase class 1 domain containing 1)
- GDF15 (growth differentiation factor 15)
- GFOD2 (Gfo/Idh/MocA-like oxidoreductase domain containing 2)
- GJC1 (gap junction protein gamma 1)
- HAS3 (hyaluronan synthase 3)
- HERPUD1 (homocysteine inducible ER protein with ubiquitin like domain 1)
- HIPK3 (homeodomain interacting protein kinase 3)
- IL13RA1 (interleukin 13 receptor subunit alpha 1)
- IQCB1 (IQ motif containing B1)
- JMJD8 (jumonji domain containing 8)
- KLK6 (kallikrein related peptidase 6)
- KMT5B (lysine methyltransferase 5B)
- LZTS1 (leucine zipper tumor suppressor 1)
- MADD (MAP kinase activating death domain)
- MEST (mesoderm specific transcript)
- MIB2 (MIB E3 ubiquitin protein ligase 2)
- MIEN1 (migration and invasion enhancer 1)
- MINDY4 (MINDY lysine 48 deubiquitinase 4)
- MISP3 (MISP family member 3)
- MLLT6 (MLLT6, PHD finger containing)
- MYBPC1 (myosin binding protein C1)
- MYBPC2 (myosin binding protein C2)
- MYH1 (myosin heavy chain 1)
- MYH2 (myosin heavy chain 2)
- MYH3 (myosin heavy chain 3)
- MYH6 (myosin heavy chain 6)
- MYH7 (myosin heavy chain 7)
- MYH7B (myosin heavy chain 7B)
- MYH8 (myosin heavy chain 8)
- MYL3 (myosin light chain 3)
- MYOM2 (myomesin 2)
- NAPEPLD (N-acyl phosphatidylethanolamine phospholipase D)
- NCOA1 (nuclear receptor coactivator 1)
- NEB (nebulin)
- NFE2L1 (NFE2 like bZIP transcription factor 1)
- NFE2L2 (NFE2 like bZIP transcription factor 2)
- NOP10 (NOP10 ribonucleoprotein)
- NRIP1 (nuclear receptor interacting protein 1)
- NUDT14 (nudix hydrolase 14)
- OBSL1 (obscurin like cytoskeletal adaptor 1)
- PAQR7 (progestin and adipoQ receptor family member 7)
- PDP2 (pyruvate dehydrogenase phosphatase catalytic subunit 2)
- PFDN1 (prefoldin subunit 1)
- PPP2R3A (protein phosphatase 2 regulatory subunit B''alpha)
- PRELID3B (PRELI domain containing 3B)
- PYGM (glycogen phosphorylase, muscle associated)
- RABEP2 (rabaptin, RAB GTPase binding effector protein 2)
- RAD54L (RAD54 like)
- RNF111 (ring finger protein 111)
- RPGRIP1L (RPGRIP1 like)
- RPL30 (ribosomal protein L30)
- RXYLT1 (ribitol xylosyltransferase 1)
- SATB2 (SATB homeobox 2)
- SCAP (SREBF chaperone)
- SCLT1 (sodium channel and clathrin linker 1)
- SEMA3F (semaphorin 3F)
- SLC10A4 (solute carrier family 10 member 4)
- SLC20A1 (solute carrier family 20 member 1)
- SLC41A2 (solute carrier family 41 member 2)
- SLX4 (SLX4 structure-specific endonuclease subunit)
- SNAI1 (snail family transcriptional repressor 1)
- SNAP91 (synaptosome associated protein 91)
- SNX16 (sorting nexin 16)
- SOCS6 (suppressor of cytokine signaling 6)
- SPEG (striated muscle enriched protein kinase)
- SPIDR (scaffold protein involved in DNA repair)
- TBC1D22B (TBC1 domain family member 22B)
- TINAGL1 (tubulointerstitial nephritis antigen like 1)
- TJP1 (tight junction protein 1)
- TMEM135 (transmembrane protein 135)
- TMEM248 (transmembrane protein 248)
- TMEM260 (transmembrane protein 260)
- TMEM98 (transmembrane protein 98)
- TNNC2 (troponin C2, fast skeletal type)
- TNNI2 (troponin I2, fast skeletal type)
- TNS4 (tensin 4)
- TPM1 (tropomyosin 1)
- TPM2 (tropomyosin 2)
- TSPAN33 (tetraspanin 33)
- TTC31 (tetratricopeptide repeat domain 31)
- TTN (titin)
- TYW2 (tRNA wybutosine-synthesizing protein 2)
- VAV1 (vav guanine nucleotide exchange factor 1)
- VHL (von Hippel-Lindau tumor suppressor)
- WSB2 (WD repeat and SOCS box containing 2)
- ZBTB39 (zinc finger and BTB domain containing 39)
- ZBTB43 (zinc finger and BTB domain containing 43)
- ZBTB47 (zinc finger and BTB domain containing 47)
- ZNF180 (zinc finger protein 180)
- ZNF3 (zinc finger protein 3)
- ZNF337 (zinc finger protein 337)
- ZNF483 (zinc finger protein 483)
- ZNF566 (zinc finger protein 566)
- ZNF691 (zinc finger protein 691)
- ZNF740 (zinc finger protein 740)
- ZNF778 (zinc finger protein 778)
- ZSCAN25 (zinc finger and SCAN domain containing 25)

Down-regulated or lower (149):
TMX2, CHST7, PCMTD1, PDCD4, SNPH, FGFR4, CYBC1, ABHD3, GNAZ, TUBD1, DAAM1, DHDDS, SUMO2, COA5, MKS1, ZSWIM7, DEPTOR, CLTCL1, JUN, SLC35B3, TMEM59, HNRNPK, NUS1, KAT5, GRID1,
BTBD7, FAM241B, SGTB, STEAP2, RAB27B, ALS2CL, LIX1L, BLOC1S2, TMOD1, UNC13D, NUCB2, IFI35, TOR4A, ATF3, PLEC, TPCN1, IRF9, SLC12A4, SYNPO, IRGQ, MED8, PTPRF, POF1B, GLRX, FUT1,
CDK14, TACSTD2, OGG1, CSNK1G2, SLC2A3, LIPT2, PPFIBP1, MSANTD4, SAXO6, USP18, RASSF8, MOSPD1, COL11A1, PCSK9, ZNF7, MCL1, HIF1A, NR4A2, PLEK, CALHM2, PACSIN1, PPP2CA, FDFT1, DNAH12, WHR1,
ZNF791, ABHD2, HMGCS1, NIPA1, ALK, KIAA0513, ELF4, CDR2, SMIM19, CKS2, TIMM8A, FAN1, PCBD1, DOP1A, ZNF185, APOE, FITM2, SESN1, BTN2A1, ERICH5, ARG2, RNF181, INHBA, LRRK1, TLE5,
RAB40C, CBX7, PHF13, LPIN1, C4BPA, GRB14, ZCCHC10, TNFAIP1, CYP51A1, PITX2, PLA2G6, FAT4, RNF145, PREX1, SAYSD1, NEU3, ANKRD2, DOHH, ECHDC3, YAP1, NRXN3, CYLD, SOD1, FAM177A1, F13A1,
GRAMD1A, GALNT4, UBTD1, DES, TMEM63A, BCKDHB, ZNF219, SESN2, ENO1, OGFOD2, SULT1C2, KNTC1, S100A10, ELMO1, FADS3, EEPD1, RPL26, UROS, BAG1, UNC13A, MT1F, HSPA8, TMCC1, ADM
